CPC007 MCF7 24H-emetine hydrochloride-10.0
Homo sapiens, Enrichr library LINCS L1000 Chem Pert

Set type: genes differentially expressed after treatment with a drug or compound
Resource: https://clue.io/

Up-regulated or higher (157):
AASS ABCA5 ABCA6 ABLIM1 ADA ADAMTS7 ADCYAP1 ADO AKR1C3 ALDH4A1 AMDHD2 ANKRD10 ANKRD17 AOC2 AQP1 ARHGAP11A ARHGAP35 ARID5B ART1 ATP10D ATP6V0B ATXN10 ATXN2L BAG4 BAP1
BBIP1 BRWD1 BTD BTN2A2 C11orf71 CA3 CACNA1I CADM4 CALM1 CALU CAV2 CBX3 CCDC22 CCDC59 CCDC6 CCL25 CCND2 CD47 CDADC1 CDC40 CDK13 CENPF CERS4 CFH CHAF1A
CHD8 CHRNA3 CILP CLN8 CNOT4 COL2A1 CRHR2 CRYGB CSNK2A1 CTBP1 CTNND1 CXCR5 CYP2A7 CYP4A11 DDAH2 DDX18 DDX28 DHRS7 DHX40 DSTN DTX2 EDEM3 EGF ELAVL1 EPB41L2
EPHA3 ETF1 FAIM FAM149B1 FGF5 FGF6 FMO2 FOXC2 FRY G3BP1 GALNT3 GGT1 GUCY1B1 H2BC4 HDAC2 HFE HIP1R HNRNPA3 HOMER2 HOXB8 HS3ST1 IKBKB INPP5D IQGAP1 ITGB1
ITGB5 ITGBL1 KAT8 KCNK1 KRT5 KYAT3 LAP3 LHCGR MISP MLN MVB12B NABP1 NALF1 NOX4 NR1H2 NR3C1 NR3C2 NRP1 NUP188 ODAD2 OXSR1 PAX8 PCK2 PEX1 PLEKHH3
POLR1C PPFIBP2 PPP6R1 PRCP PRKCI PROS1 PSMB5 PTPRF PWP1 RAB3GAP2 RAB5C RAD50 RAP1GAP SMC1A ST8SIA3 SYK TAF1A TBC1D1 TCP10L TLCD3A TRIM13 TSC22D3 UBQLN2 UGCG VGLL4
WASHC3 XBP1 XPNPEP1 ZNF273 ZNF768 ZNF821 ZNF862

Down-regulated or lower (165):
AAGAB, ABL1, ACTR5, ADAM3A, ADD3, ADGRB1, ADRB2, AFF1, AGGF1, AHNAK, AJAP1, AKAP13, ALDH8A1, ALDH9A1, ALG8, AMELY, AMH, ANXA2P1, ANXA2P2, AP3S2, APOL3, APRT, ARAP2, ARFGEF1, ARHGAP28,
ARID4A, ARL1, ARRB2, ASMT, ATF7IP, ATP2A3, ATP6V0E1, ATP6V1E1, ATP8B2, BAHD1, BAZ2A, BCL6, BRD3OS, BTBD7, C6orf47, CA12, CABP5, CACNG2, CALR, CAPN2, CAPN3, CAPN9, CAPNS1, CAPRIN1, CASK,
CASKIN2, CCZ1, CD7, CD86, CD8A, CDHR5, CDS2, CENPC, CENPN, CEP135, CHD3, CIZ1, CLEC1B, CLSTN1, CLTA, CLTCL1, CNPPD1, COPB2, CORT, CPNE6, CPOX, CR2, CRB1, CRISP3, CROCC,
CRYBB1, CUL3, CYP1A1, CYP2E1, DBP, DDX19A, DENND3, DFFB, DLK1, DNAH3, DNAJB1, DSP, DTX3, DYRK1A, EFCAB14, EHD2, EID1, ELK4, EML3, EPRS1, ERVMER34-1, ESYT1, ETAA1, EZR, FAM120A,
FAM135A, FASTKD1, FBP2, FGFR2, FH, FKBP1A, FLAD1, FN1, FZD9, GDI2, GINS3, GJA8, GLOD4, GNPAT, GPD2, GPR161, GPR85, GRIN1, GUCY1A2, H2BC8, HESX1, HFE, HGFAC, HLA-DPA1, HLF,
HLTF, HMMR, HOXD10, ICAM2, KBTBD11, KIFBP, LBR, MACF1, MCTP1, MEST, MNAT1, MRPL19, MTF2, NAV2, NAXD, NET1, NFIL3, NRAS, OLFML2B, PAPPA2, PHGDH, PLPP1, POP4, RAB5IF, RBM15B,
RETREG1, RETREG2, SCCPDH, SPP1, ST7, STAT5B, STK10, TAX1BP1, THRA, TOPBP1, TP53, TRAPPC6A, UMOD, VCAN, ZDHHC6
